Organism: Rattus norvegicus
Source: Enrichr library DrugMatrix
Set type: genes differentially expressed in rat or human cells and tissues after a compound
Resource: https://ntp.niehs.nih.gov/drugmatrix/

Up-regulated or higher (332):
Abcb11, Abcc2, Abcc4, Abhd8, Abtb2, Acaa1b, Acaa2, Acadvl, Acyp1, Adamtsl4, Adh1c, Adora3, Adra1b, Adtrp, Aif1, Akap4, Akr1b1, Akr1b15, Akr7a3, Alpk3, Amfr, Anapc2, Anxa1, Araf, Asns,
Atp5mc3, Atp6v0b, Atp6v1f, Baat, Banf1, Bcap31, Bdh2, Btf3, Bud31, Bzw1, C1h11orf58, C1qc, Capn15, Casp4, Cav1, Cavin3, Cdc42, Cdk5, Cdkn2c, Cdv3l1, Chmp5, Chst10, Churc1, Ciao2b, Cib1,
Cidea, Clpx, Clybl, Cmc1, Commd6, Comt, Cox19, Cp, Cpt1a, Creld2, Crmp1, Cryab, Cstb, Ctsd, Ctsl, Cyp1b1, Dapk1, Dbndd2, Dcn, Ddit4l, Ddx24, Decr1, Defb1, Dnajc3, Dram2,
Dstn, Dusp2, Dynll2, Eef1b2, Eef1e1, Ehhadh, Eif2s2, Eif4a1, Elovl1, Epcam, Ephx1, Etf1, Faap24, Fabp4, Fastkd2, Fcf1, Fcgrt, Fkbp11, Fth1, G0s2, G3bp2, G6pc1, G6pd, Gadd45gip1, Gars1,
Gclm, Gdi2, Ghdc, Gk, Gldc, Glod5, Glyatl2, Gnpnat1, Gpha2, Gpx2, Gsr, Gstm1, Gsta3, Gstp1, Guk1, Hadh, Hadhb, Hddc3, Herpud1, Higd2a, Hmga2, Hprt1, Hrg, Hsd17b10, Hspa5, Hspa8,
Hspe1, Iars1, Ibsp, Inhbe, Ipo7, Isg20l1, Ivns1abp, Jagn1, Katnbl1, Kcna2, Kmt2b, Kti12, Lage3, Lamp2, Lars1, Lcn2, Ldha, Ldhal1, Leng9, Lgals3, Lmbrd1, Ltap1, Mag, Manf, Mcrip2,
Mgat3, Mgp, Mif, Mrfap1, Mrpl21, Mrpl9, Mrps23, Mrps30, Mrps5, Mterf4, Nat8f3, Ndrg1, Ndufa5, Ndufb11, Ndufb5, Ndufb8, Ndufv2, Nme2, Npc2, Nptxr, Nqo1, Ntmt1, Nudc, Nupr1, Nxt1,
Ostf1, P2rx2, Pabir1, Paxx, Pbld1, Pck1, Pcsk7, Pdia4, Pecr, Perp, Pfdn1, Pkd2, Pklr, Plaat3, Plat, Pld2, Plin3, Plpbp, Pmp22, Pmvk, Pnpla2, Polr2i, Ppa1, Ppm1f, Ppp1cb,
Ppp4r3a, Prdx1, Prelid1, Prodh1, Psat1, Psma1, Psma2, Psma5, Psma6, Psmb3, Psmb7, Psmc2, Psmd13, Psmd4, Psme1, Ptpn7, Pum2, Rab11a, Rab17, Rab5if, Rai14, Ran, Rapgef5, Rarres2, Rbm3,
Rbm39, Ren, Retreg1, RGD1565157, Rhoa, Rhoc, Rnase4, Rpl10, Rpl10a, Rpl12, Rpl23, Rpl32, Rps11, Rps15, Rps19, Rps20, Rps3a, Rps5, Rps6, Rpsa, Rrp7a, Rsl1d1, S100a16, S100a4, S100b,
Sars1, Sc5d, Scn4a, Sdf2l1, Sdhb, Sec11a, Sec23b, Selenbp1, Selenof, Selenop, Serp1, Serpini2, Shmt2, Slc25a45, Slc66a2, Slk, Slpi, Smad5, Smc3, Smim14, Snw1, Sod1, Spag9, Spcs3, Spon2,
Spp1, Srm, Srxn1, Ssna1, Suclg1, Swi5, Tacr1, Tagln2, Taldo1, Tbca, Tceal9, Tent4b, Tes, Tgm2, Timm8a1, Tln2, Tmed7, Tmed9, Tmem147, Tmem150a, Tmem205, Tmem50a, Tmt1a, Tnfrsf12a, Tpd52l2,
Tpm2, Trappc5, Trir, Trnt1, Tsc22d1, Ttc1, Tubb4b, Txn1, Txnip, Ubald1, Ube2f, Ugdh, Ugp2, UGT1A6, Ugt2b7, Use1, Usp2, Usp5, Uxt, Vipr1, Vmp1, Vnn1, Vps51, Wdr36, Wfdc2,
Wls, Wsb2, Yars1, Yrdc, Zc3h15-ps3, Zwint

Down-regulated or lower (268):
Thnsl2, Dock8, Pyroxd2, Acadm, Ankrd10, Me1, Atp5mf, Bkgd, Nherf1, Luc7l2, Mrps7, Anp32e, Tns1, Ppp1cc, Mgat4b, Plcg1, Krt7, Fmo1, Rbm8a, Slc7a12, Osgin1, Gucy1b2, Asic3, Slc25a30, Cela1,
Smpd1, Rbpms2, LOC302085, Xylb, Picalm, Shb, Mrpl15, Sypl1, Echs1, Cxxc5, Ammecr1l, Bex3, Eci3, Slco1a1, Pdcd6ip, Rab29, Nid2, Gsta2, Hao2, Tst, Rnf10, Vkorc1, Calm2, Gatm, Bri3,
Hbs1l, Fbxw5, Ctbp1, Rack1, Mrpl16, Hsbp1, Mrpl28, Pnp, LOC100910973, Atp5po, Myh9, Cyb5a, Rnf128, Mpnd, Rnf5, Agrn, PTHR1, Ldhd, Sult1c2a, Cisd3, Sesn1, Cx3cl1, Ahcy, Coa5, Sar1b,
Spats2, Phb2, Glul, Atp1b1, Bckdhb, Acss2, Ncbp1, Emc3, Cxcl12, Mgst1, Aspa, Crym, Manba, Igfbp5, Ca2, Bach1, Tmed10, Prph, Cdo1, Ctsh, Hpgd, Bsg, Nrep, Acsl4, Ggh,
Rida, Immt, Slc22a2, Sert1, Aldh6a1, Akr1a1, Hnmt, Slc19a1, Wbp2, Stmn1, Tsen34, Cndp1, Mpp1, Cln6, Msrb1, Srsf5, Ak4, Sostdc1, Acta2, Thada, Folr1, Dpp7, RT1-Da, LOC690109, Cyp4a8,
Dusp7, Slc6a8, Macrod1, Atrnl1, Atp6ap2, Zfp36l1, Pgap6, Fads1, Cycs, Tuba1b, Rtl8a, Abhd14b, Ephx2, Crtap, Tspan3, Uso1, Fuom, C5h1orf210, Pts, Kgd4, Arid2, Acy1, Itm2c, Mxd4, Imp3,
Atp5f1c, Ppp1r1a, RGD1564906, Cd74, Bckdk, Glb1, Rpl6, Cox5a, Adi1, Ap2m1, Acsm2, Fam20c, LOC685548, Fbln5, Egf, Slc3a1, Dio1, Mpc1, Enpep, Apcs, Cops9, Dpp4, Calm3, Slc22a18, Cfl1,
Stard7, Cltrn, Nnt, Map4k3, Gclc, Hnrnpk, Odc1, Scoc, Grhpr, Slc25a3, Zfp469, Slc2a5, Cyp2e1, Anapc5, Mdh2, Lrp2, Eif5, Uqcrh, Agxt2, Atp5pb, Lypla1, Lactb2, Erp29, Lamp1, Igsf11,
Hnrnpm, Tollip, Slc25a10, Kiaa1191, Rin2, Hdac6, Kifc1, Dcxr, LOC103690178, Pcolce, Nfib, Aadat, Fmo3, Ces1c, Slc4a4, Col6a3, Abhd17c, Mccc1, Mpst, Ldhb, Sptbn1, Vps29, Nedd4, Rap1gap, Fbxw11,
Atp5mc1, Slc22a1, Tpt1, Hmgn1, C13h1orf115, Pxmp4, Ethe1, Sparc, Larp4b, Fbp1, Anpep, Rab11b, Kmt5c, Cisd1, Espn, Cltc, Ddc, Tff3, Sdcbp, Ddx6, Kmt5a, Palm2akap2, Ltbp4, Spp2, Eps8,
Sumo3, Clp1, Pgam1, Laptm4b, Prkar2a, Abca2, Arl2bp, Retsat, Rexo4, Dek, Hsd11b2, Nit1, Aspg, Upb1, Marchf6, Fahd2a, Tmlhe, Umod

Gene set: 1-Naphthyl Isothiocyanate-60 mg/kg in Corn Oil-Rat-Kidney-1d
